# Niclosamide (olamine)_HT-29

Organism: Homo sapiens
Source: Harmonizome dataset Tahoe Therapeutics Tahoe 100M Perturbation Atlas
Set type: drug perturbation
Association: gene-drug perturbation associations by differential expression of gene following drug perturbation
Measurement: gene expression by RNA-seq

Niclosamide (olamine) perturbation in HT-29 cell line (Tahoe Therapeutics)

Increased expression (100):
FTH1 HSPH1 HSP90AB1 FTL HSP90AA1 SQSTM1 PPP1R15A H1-0 TMEM65 HNRNPA2B1 USP3 HSPD1 TAF1D WAC EEF2 EREG PDS5B PCCA PTMA KRT18 MKI67 SQLE RAD21 LGR4 NCKAP1
RNF145 IPO7 TOP1 TSC22D2 TXNRD1 HMGCS1 CYP51A1 YBX1 HSPA8 MSMO1 SPTBN1 ZFAND3 SPAG9 RAD23B HNRNPU NAP1L1 XPO1 FXR1 PAWR HSPA9 IARS1 HMGB1 KRT8 TOP2A LYZ
IFRD1 RAB3GAP1 PTK2 ECT2 MARCHF6 GARS1 UBA2 EIF3H WDR43 ZDHHC20 GPBP1 RICTOR MATR3 STIP1 NUCKS1 NFKB1 CAMTA1 DHX9 HNRNPA1 ACACA DYRK1A PUM2 BIRC6 LRPPRC TKT
EZH2 RSRC2 NUP153 PSME4 YWHAE CKAP5 CELF1 NPM1 NOP58 PPP6R3 NAA50 CHD1 NEDD4 PATL1 FNIP1 PRC1 EIF4A2 HDGF NFIA TPX2 SREBF2 FDPS KMT2E AKR1C1 HMGB2

Decreased expression (100):
- NDRG1 (N-myc downstream regulated 1)
- LMO7 (LIM domain 7)
- EZR (ezrin)
- EXT1 (exostosin glycosyltransferase 1)
- HSP90B1 (heat shock protein 90 beta family member 1)
- ACTN4 (actinin alpha 4)
- CYP3A5 (cytochrome P450 family 3 subfamily A member 5)
- TNFRSF21 (TNF receptor superfamily member 21)
- FRY (FRY microtubule binding protein)
- ITPKC (inositol-trisphosphate 3-kinase C)
- ERRFI1 (ERBB receptor feedback inhibitor 1)
- VCL (vinculin)
- PLAUR (plasminogen activator, urokinase receptor)
- MYO1E (myosin IE)
- SAMD12 (sterile alpha motif domain containing 12)
- LDHA (lactate dehydrogenase A)
- PRKN (parkin RBR E3 ubiquitin protein ligase)
- STK24 (serine/threonine kinase 24)
- SLC12A2 (solute carrier family 12 member 2)
- CD55 (CD55 molecule (Cromer blood group))
- ZBTB20 (zinc finger and BTB domain containing 20)
- P4HA1 (prolyl 4-hydroxylase subunit alpha 1)
- GPRC5A (G protein-coupled receptor class C group 5 member A)
- PGK1 (phosphoglycerate kinase 1)
- GOLGB1 (golgin B1)
- GAPDH (glyceraldehyde-3-phosphate dehydrogenase)
- BCL2L1 (BCL2 like 1)
- PATJ (PATJ crumbs cell polarity complex component)
- PLOD2 (procollagen-lysine,2-oxoglutarate 5-dioxygenase 2)
- NSMCE2 (NSE2 SUMO ligase component of SMC5/6 complex)
- NECTIN2 (nectin cell adhesion molecule 2)
- PRELID2 (PRELI domain containing 2)
- RHPN2 (rhophilin Rho GTPase binding protein 2)
- IMMP2L (inner mitochondrial membrane peptidase subunit 2)
- TJP1 (tight junction protein 1)
- KRT20 (keratin 20)
- BPTF (bromodomain PHD finger transcription factor)
- ATP1B1 (ATPase Na+/K+ transporting subunit beta 1)
- GCNT3 (glucosaminyl (N-acetyl) transferase 3, mucin type)
- SLC45A4 (solute carrier family 45 member 4)
- ETV6 (ETS variant transcription factor 6)
- SLC2A1 (solute carrier family 2 member 1)
- ATXN1 (ataxin 1)
- AKAP9 (A-kinase anchoring protein 9)
- TRAPPC9 (trafficking protein particle complex subunit 9)
- NAALADL2 (N-acetylated alpha-linked acidic dipeptidase like 2)
- SMYD3 (SET and MYND domain containing 3)
- PITPNC1 (phosphatidylinositol transfer protein cytoplasmic 1)
- SMAD3 (SMAD family member 3)
- ST3GAL1 (ST3 beta-galactoside alpha-2,3-sialyltransferase 1)
- SEMA4B (semaphorin 4B)
- PDZD8 (PDZ domain containing 8)
- TMTC2 (transmembrane O-mannosyltransferase targeting cadherins 2)
- PDE4D (phosphodiesterase 4D)
- EGR1 (early growth response 1)
- C6orf132 (chromosome 6 open reading frame 132)
- WWC1 (WW and C2 domain containing 1)
- TRIB1 (tribbles pseudokinase 1)
- ZNF292 (zinc finger protein 292)
- KLF3 (KLF transcription factor 3)
- ANXA11 (annexin A11)
- TPT1 (tumor protein, translationally-controlled 1)
- VMP1 (vacuole membrane protein 1)
- FHL2 (four and a half LIM domains 2)
- ASPH (aspartate beta-hydroxylase)
- DNAJC3 (DnaJ heat shock protein family (Hsp40) member C3)
- MYH14 (myosin heavy chain 14)
- N4BP2L2 (NEDD4 binding protein 2 like 2)
- MBD5 (methyl-CpG binding domain protein 5)
- ZSWIM6 (zinc finger SWIM-type containing 6)
- CTNND1 (catenin delta 1)
- LIMCH1 (LIM and calponin homology domains 1)
- GCC2 (GRIP and coiled-coil domain containing 2)
- RNF213 (ring finger protein 213)
- SPRED2 (sprouty related EVH1 domain containing 2)
- LIMA1 (LIM domain and actin binding 1)
- NIBAN2 (niban apoptosis regulator 2)
- ANKRD12 (ankyrin repeat domain 12)
- HM13 (histocompatibility minor 13)
- MBNL2 (muscleblind like splicing regulator 2)
- PHF20L1 (PHD finger protein 20 like 1)
- ST14 (ST14 transmembrane serine protease matriptase)
- PDIA3 (protein disulfide isomerase family A member 3)
- ZMYND8 (zinc finger MYND-type containing 8)
- CCSER1 (coiled-coil serine rich protein 1)
- TMC5 (transmembrane channel like 5)
- UTRN (utrophin)
- RABGEF1 (RAB guanine nucleotide exchange factor 1)
- ERO1A (endoplasmic reticulum oxidoreductase 1 alpha)
- RRBP1 (ribosome binding protein 1)
- MUC13 (mucin 13, cell surface associated)
- AHNAK (AHNAK nucleoprotein)
- EXOC4 (exocyst complex component 4)
- TUFT1 (tuftelin 1)
- KDM4C (lysine demethylase 4C)
- JUP (junction plakoglobin)
- FZR1 (fizzy and cell division cycle 20 related 1)
- MCL1 (MCL1 apoptosis regulator, BCL2 family member)
- KDM3A (lysine demethylase 3A)
- TPM4 (tropomyosin 4)
